# BRD-K20152659_DIHOMO-GAMMA-LINOLENIC ACID_A375_6.0_h_10.0_um

Organism: Homo sapiens
Source: Harmonizome dataset LINCS L1000 CMAP Signatures of Differentially Expressed Genes for Small Molecules
Set type: small molecule perturbation
Association: gene-small molecule associations by differential expression of gene following small molecule perturbation
Measurement: gene expression by L1000 assay

Increased expression (34):
- AK1 (adenylate kinase 1)
- ALDH1A1 (aldehyde dehydrogenase 1 family member A1)
- ANKRD10 (ankyrin repeat domain 10)
- CACNA2D2 (calcium voltage-gated channel auxiliary subunit alpha2delta 2)
- CDK19 (cyclin dependent kinase 19)
- CEACAM5 (CEA cell adhesion molecule 5)
- CXCL1 (C-X-C motif chemokine ligand 1)
- ELAVL1 (ELAV like RNA binding protein 1)
- FBN2 (fibrillin 2)
- FCGBP (Fc gamma binding protein)
- GCNT3 (glucosaminyl (N-acetyl) transferase 3, mucin type)
- IGFBP5 (insulin like growth factor binding protein 5)
- INSR (insulin receptor)
- LAMA4 (laminin subunit alpha 4)
- LGR5 (leucine rich repeat containing G protein-coupled receptor 5)
- MARCHF3 (membrane associated ring-CH-type finger 3)
- MMP3 (matrix metallopeptidase 3)
- MYBPC1 (myosin binding protein C1)
- NEB (nebulin)
- NQO1 (NAD(P)H quinone dehydrogenase 1)
- PLA2G2A (phospholipase A2 group IIA)
- PTGS2 (prostaglandin-endoperoxide synthase 2)
- RUNX3 (RUNX family transcription factor 3)
- SERPINB3 (serpin family B member 3)
- SFRP1 (secreted frizzled related protein 1)
- SLC26A2 (solute carrier family 26 member 2)
- SLN (sarcolipin)
- SYNM (synemin)
- TCN1 (transcobalamin 1)
- TFF3 (trefoil factor 3)
- TMEM158 (transmembrane protein 158)
- TMSB15A (thymosin beta 15A)
- TTN (titin)
- VEGFA (vascular endothelial growth factor A)

Decreased expression (35):
1060P11.3, ADIRF, ALDOB, ANXA3, ATF3, B3GALNT1, CAV2, CLDN10, CST6, DEFB1, DEGS1, ERVMER34-1, G0S2, GGH, GPX3, GTF3A, GULP1, H4C3, IFI27, KCNJ16, KNG1, LAMC2, LYRM1, MMD, NRIP1,
PDZD2, PIK3R1, RASL11B, RBP4, RGS2, SCNN1A, SLC39A4, SRP72, TSC22D2, WASHC4
